# LJP007 HA1E 24H-doramapimod-0.37

Organism: Homo sapiens
Source: Enrichr library LINCS L1000 Chem Pert
Set type: genes differentially expressed after treatment with a drug or compound
Resource: https://clue.io/

Up-regulated or higher (39):
AHNAK2 AHSP AMIGO2 APOBEC3B AZGP1 CALML5 CAP2 CAV2 CD24 CD36 DDX3Y DUSP1 FBXO11 HACD1 IFRD2 IGHM IGL IRS2 JAG1 KRT18 KRT7 LBH LOC100506935 MMP3 MPO
NME4 PRKAG2 PRKCA RHAG RPS4Y1 SCGB2A2 SDC1 TGFB1I1 TLE4 TNC YPEL5 ZBTB18 ZNF274 ZNF329

Down-regulated or lower (41):
ABCA8 ADH1C APOC1 APOE CCNG1 CD163 CFB CFH DAPK1 DCN EIF5 FKBP11 GATA6 GCH1 GLUL GPNMB GPRC5A HMOX1 ID1 ID2 IFI27 IGL LPAR2 LYPLA1 MT1E
MT1F MT1M MUC16 OXA1L PECAM1 PRKCH PXMP2 SLC16A3 SLC35G2 SLC4A4 SPINK1 TNFAIP6 TRD TWIST1 VSIG4 WFDC2
